# TMP269

Organism: Homo sapiens
Source: Harmonizome dataset DeepCoverMOA Drug Mechanisms of Action
Set type: drug perturbation
Association: gene-small molecule associations by differential expression of gene following small molecule perturbation
Measurement: protein expression by mass spectrometry

High expression (100):
- CYP1A1 (cytochrome P450 family 1 subfamily A member 1)
- PLIN2 (perilipin 2)
- CYBA (cytochrome b-245 alpha chain)
- ZC3H12A (zinc finger CCCH-type containing 12A)
- RGPD8 (RANBP2 like and GRIP domain containing 8)
- PRELID1 (PRELI domain containing 1)
- ZNF431 (zinc finger protein 431)
- SREBF1 (sterol regulatory element binding transcription factor 1)
- POLR3K (RNA polymerase III subunit K)
- PRELID3B (PRELI domain containing 3B)
- TMEM135 (transmembrane protein 135)
- USP30 (ubiquitin specific peptidase 30)
- LANCL3 (LanC like family member 3)
- ABHD5 (abhydrolase domain containing 5, lysophosphatidic acid acyltransferase)
- ALKBH6 (alkB homolog 6, nucleotide demethylase)
- PLD6 (phospholipase D family member 6)
- CYP51A1 (cytochrome P450 family 51 subfamily A member 1)
- HIKESHI (heat shock protein nuclear import factor hikeshi)
- DEPDC1 (DEP domain containing 1)
- HAS3 (hyaluronan synthase 3)
- GLT8D1 (glycosyltransferase 8 domain containing 1)
- TTYH3 (tweety family member 3)
- CYP24A1 (cytochrome P450 family 24 subfamily A member 1)
- TSPAN3 (tetraspanin 3)
- SNTB1 (syntrophin beta 1)
- OTUB2 (OTU deubiquitinase, ubiquitin aldehyde binding 2)
- ABHD3 (abhydrolase domain containing 3, phospholipase)
- DHDDS (dehydrodolichyl diphosphate synthase subunit)
- SQSTM1 (sequestosome 1)
- TDG (thymine DNA glycosylase)
- SNRNP35 (small nuclear ribonucleoprotein U11/U12 subunit 35)
- UNC13C (unc-13 homolog C)
- H3C1 (H3 clustered histone 1)
- LYST (lysosomal trafficking regulator)
- MYH15 (myosin heavy chain 15)
- PLEKHB2 (pleckstrin homology domain containing B2)
- TMEM98 (transmembrane protein 98)
- KDELR2 (KDEL endoplasmic reticulum protein retention receptor 2)
- TTC3 (tetratricopeptide repeat domain 3)
- R3HDM2 (R3H domain containing 2)
- BMP4 (bone morphogenetic protein 4)
- FBXL8 (F-box and leucine rich repeat protein 8)
- NDUFB4 (NADH:ubiquinone oxidoreductase subunit B4)
- ALAS1 (5'-aminolevulinate synthase 1)
- EREG (epiregulin)
- TM7SF3 (transmembrane 7 superfamily member 3)
- NAV3 (neuron navigator 3)
- PPM1L (protein phosphatase, Mg2+/Mn2+ dependent 1L)
- MMP15 (matrix metallopeptidase 15)
- SCAMP2 (secretory carrier membrane protein 2)
- VWDE (von Willebrand factor D and EGF domains)
- NUS1 (NUS1 dehydrodolichyl diphosphate synthase subunit)
- SLC38A2 (solute carrier family 38 member 2)
- SGSM3 (small G protein signaling modulator 3)
- CD63 (CD63 molecule)
- MIB2 (MIB E3 ubiquitin protein ligase 2)
- RAD51AP1 (RAD51 associated protein 1)
- CCN3 (cellular communication network factor 3)
- MLX (MAX dimerization protein MLX)
- MTFP1 (mitochondrial fission process 1)
- LDAF1 (lipid droplet assembly factor 1)
- FAT4 (FAT atypical cadherin 4)
- TMEM38B (transmembrane protein 38B)
- HAUS1 (HAUS augmin like complex subunit 1)
- ICAM5 (intercellular adhesion molecule 5)
- PLA2G15 (phospholipase A2 group XV)
- CASKIN1 (CASK interacting protein 1)
- ACTG1 (actin gamma 1)
- PET100 (PET100 cytochrome c oxidase chaperone)
- ZNF724 (zinc finger protein 724)
- APOB (apolipoprotein B)
- MFGE8 (milk fat globule EGF and factor V/VIII domain containing)
- DGKD (diacylglycerol kinase delta)
- ABCA2 (ATP binding cassette subfamily A member 2)
- ENTPD2 (ectonucleoside triphosphate diphosphohydrolase 2)
- MTCH1 (mitochondrial carrier 1)
- SEC11C (SEC11 homolog C, signal peptidase complex subunit)
- ZNF827 (zinc finger protein 827)
- CEBPZOS (CEBPZ opposite strand)
- SGMS2 (sphingomyelin synthase 2)
- KAZN (kazrin, periplakin interacting protein)
- TMEM222 (transmembrane protein 222)
- BTBD8 (BTB domain containing 8)
- PDSS1 (decaprenyl diphosphate synthase subunit 1)
- ASB13 (ankyrin repeat and SOCS box containing 13)
- PEX13 (peroxisomal biogenesis factor 13)
- NDFIP2 (Nedd4 family interacting protein 2)
- PDLIM5 (PDZ and LIM domain 5)
- MT1X (metallothionein 1X)
- ATG2A (autophagy related 2A)
- HMGN5 (high mobility group nucleosome binding domain 5)
- IRF2 (interferon regulatory factor 2)
- LTAP1 (lipid transport auxiliary protein 1)
- POP7 (POP7 ribonuclease P/MRP subunit)
- PAFAH2 (platelet activating factor acetylhydrolase 2)
- AREG (amphiregulin)
- DHRS1 (dehydrogenase/reductase 1)
- ADIPOR1 (adiponectin receptor 1)
- MACIR (macrophage immunometabolism regulator)
- DUSP4 (dual specificity phosphatase 4)

Low expression (100):
CENPH, AZGP1, TTLL4, JUN, SGSH, KLHL24, PCLO, CDKN3, PCBD1, VMA21, PRSS23, COL6A3, CDC42EP3, HSCB, PPP1R11, NUDT18, TOR4A, PFKFB1, EEIG1, DGKE, ATP7B, STK17A, CPE, ARHGAP23, MCRIP1,
HIVEP1, SLC30A3, GRB14, BBS2, TMEM184C, SF1, RNF13, ROBO3, EEIG2, UBE2L6, COX10, DRC4, RIPK4, MCOLN1, SAT2, HYPK, RAB37, CIC, TMTC2, LRRC8B, DCLK2, LIMK1, NKAP, TEX15, CACNA2D2,
COMMD6, STK17B, FBRSL1, ATP6V1B2, CTNND2, NUDT14, BLOC1S4, F13A1, MARCKS, LRFN3, ATG4C, RPE, EFCAB14, PACSIN1, HMGCR, ATXN7L1, STK36, ARSD, BOK, UQCRFS1, MCFD2, FIG4, SEC14L1, TTC17, ABTB3,
ENC1, OAF, SYK, PLSCR1, TMEM131L, CFAP36, ZNF525, RNF130, TSPAN4, PPTC7, TRAM2, TOX2, HEMK2, C15orf40, LRP6, SORL1, RNF145, PDK1, SDHAF3, TCEAL4, PMS2, SESN2, SMIM12, MLYCD, ADCY9

Link: https://pubchem.ncbi.nlm.nih.gov/compound/53344908
